# Markers Of Globose Nucleus In Cerebellar Nucleus PMID22996553

Organism: Mus musculus
Source: Enrichr library HDSigDB Mouse 2021
Set type: gene signatures collected for Huntington's disease research
Resource: https://www.hdinhd.org/

Genes (10):
- Cnga3 (cyclic nucleotide gated channel alpha 3)
- Slc6a2 (solute carrier family 6 (neurotransmitter transporter, noradrenalin), member 2)
- C1qtnf9 (C1q and tumor necrosis factor related protein 9)
- Rasl12 (RAS-like, family 12)
- Cdh3 (cadherin 3)
- En1 (engrailed 1)
- Eps8l1 (EPS8 signaling adaptor L1)
- Npvf (neuropeptide VF precursor)
- Efemp1 (epidermal growth factor-containing fibulin-like extracellular matrix protein 1)
- Nobox (NOBOX oogenesis homeobox)

Study: PMID:22996553
